Organism: Homo sapiens
Source: Harmonizome dataset Tahoe Therapeutics Tahoe 100M Perturbation Atlas
Set type: drug perturbation
Association: gene-drug perturbation associations by differential expression of gene following drug perturbation
Measurement: gene expression by RNA-seq

Increased expression (100):
- MT2A (metallothionein 2A)
- FTL (ferritin light chain)
- RPS12 (ribosomal protein S12)
- RPS8 (ribosomal protein S8)
- RPS19 (ribosomal protein S19)
- RPL23 (ribosomal protein L23)
- B2M (beta-2-microglobulin)
- RPL37A (ribosomal protein L37a)
- RACK1 (receptor for activated C kinase 1)
- TP63 (tumor protein p63)
- RPL36 (ribosomal protein L36)
- HSP90AA1 (heat shock protein 90 alpha family class A member 1)
- RPL12 (ribosomal protein L12)
- HSP90AB1 (heat shock protein 90 alpha family class B member 1)
- DST (dystonin)
- RPS3 (ribosomal protein S3)
- EEF2 (eukaryotic translation elongation factor 2)
- ZSWIM6 (zinc finger SWIM-type containing 6)
- RPL31 (ribosomal protein L31)
- KTN1 (kinectin 1)
- RPS27 (ribosomal protein S27)
- RPL3 (ribosomal protein L3)
- RPS6 (ribosomal protein S6)
- RPS17 (ribosomal protein S17)
- IFI6 (interferon alpha inducible protein 6)
- RPL11 (ribosomal protein L11)
- HLA-A (major histocompatibility complex, class I, A)
- BIRC3 (baculoviral IAP repeat containing 3)
- RPL37 (ribosomal protein L37)
- IFIT1 (interferon induced protein with tetratricopeptide repeats 1)
- ZFP36L1 (ZFP36 like 1 zinc finger CCCH-type)
- SP100 (SP100 nuclear body protein)
- HMGA1 (high mobility group AT-hook 1)
- SOX9 (SRY-box transcription factor 9)
- PLEKHA4 (pleckstrin homology domain containing A4)
- RPL26 (ribosomal protein L26)
- PARP14 (poly(ADP-ribose) polymerase family member 14)
- ENO1 (enolase 1)
- ENO2 (enolase 2)
- RPS29 (ribosomal protein S29)
- RPS14 (ribosomal protein S14)
- MT1E (metallothionein 1E)
- RPS4X (ribosomal protein S4 X-linked)
- RPL27 (ribosomal protein L27)
- INTS6 (integrator complex subunit 6)
- MB21D2 (Mab-21 domain containing 2)
- HIVEP2 (HIVEP zinc finger 2)
- TNFAIP2 (TNF alpha induced protein 2)
- EEF1G (eukaryotic translation elongation factor 1 gamma)
- RPLP1 (ribosomal protein lateral stalk subunit P1)
- NEK10 (NIMA related kinase 10)
- EGFR (epidermal growth factor receptor)
- IFITM1 (interferon induced transmembrane protein 1)
- ASPH (aspartate beta-hydroxylase)
- TPI1 (triosephosphate isomerase 1)
- RPL7 (ribosomal protein L7)
- EIF4G1 (eukaryotic translation initiation factor 4 gamma 1)
- HLA-B (major histocompatibility complex, class I, B)
- HMOX1 (heme oxygenase 1)
- UBC (ubiquitin C)
- RPL18 (ribosomal protein L18)
- SQSTM1 (sequestosome 1)
- RPS25 (ribosomal protein S25)
- CFB (complement factor B)
- RPL8 (ribosomal protein L8)
- ZBTB38 (zinc finger and BTB domain containing 38)
- CALM1 (calmodulin 1)
- RPL17-C18orf32 (RPL17-C18orf32 readthrough)
- CXCL5 (C-X-C motif chemokine ligand 5)
- DDIT4 (DNA damage inducible transcript 4)
- IFIT2 (interferon induced protein with tetratricopeptide repeats 2)
- RPL21 (ribosomal protein L21)
- HDAC9 (histone deacetylase 9)
- DNAJA1 (DnaJ heat shock protein family (Hsp40) member A1)
- RPL4 (ribosomal protein L4)
- HLA-E (major histocompatibility complex, class I, E)
- RPLP2 (ribosomal protein lateral stalk subunit P2)
- ISG15 (ISG15 ubiquitin like modifier)
- DDX41 (DEAD-box helicase 41)
- PPP1R15A (protein phosphatase 1 regulatory subunit 15A)
- RPL13A (ribosomal protein L13a)
- SRRM2 (serine/arginine repetitive matrix 2)
- RPL34 (ribosomal protein L34)
- HSPA8 (heat shock protein family A (Hsp70) member 8)
- EIF2AK2 (eukaryotic translation initiation factor 2 alpha kinase 2)
- AREG (amphiregulin)
- TRIM56 (tripartite motif containing 56)
- RPS27A (ribosomal protein S27a)
- BNIP3L (BCL2 interacting protein 3 like)
- GATAD1 (GATA zinc finger domain containing 1)
- VIM (vimentin)
- PRELID2 (PRELI domain containing 2)
- NFKBIA (NFKB inhibitor alpha)
- HOMER1 (homer scaffold protein 1)
- CFLAR (CASP8 and FADD like apoptosis regulator)
- RPS23 (ribosomal protein S23)
- ZMIZ1 (zinc finger MIZ-type containing 1)
- YBX1 (Y-box binding protein 1)
- RPL35 (ribosomal protein L35)
- FN1 (fibronectin 1)

Decreased expression (100):
- HSPA5 (heat shock protein family A (Hsp70) member 5)
- DLG1 (discs large MAGUK scaffold protein 1)
- SRGAP1 (SLIT-ROBO Rho GTPase activating protein 1)
- TMSB4X (thymosin beta 4 X-linked)
- ERRFI1 (ERBB receptor feedback inhibitor 1)
- HSP90B1 (heat shock protein 90 beta family member 1)
- TXNRD1 (thioredoxin reductase 1)
- APP (amyloid beta precursor protein)
- TM4SF1 (transmembrane 4 L six family member 1)
- RAI1 (retinoic acid induced 1)
- SLC38A2 (solute carrier family 38 member 2)
- SMURF2 (SMAD specific E3 ubiquitin protein ligase 2)
- CENPF (centromere protein F)
- SEMA3A (semaphorin 3A)
- GAPDH (glyceraldehyde-3-phosphate dehydrogenase)
- CANX (calnexin)
- SLC4A7 (solute carrier family 4 member 7)
- ZMYND8 (zinc finger MYND-type containing 8)
- RTN4 (reticulon 4)
- CD44 (CD44 molecule (IN blood group))
- EHBP1 (EH domain binding protein 1)
- ARHGAP5 (Rho GTPase activating protein 5)
- PTK2 (protein tyrosine kinase 2)
- UAP1 (UDP-N-acetylglucosamine pyrophosphorylase 1)
- ITGB1 (integrin subunit beta 1)
- BIRC6 (baculoviral IAP repeat containing 6)
- IMMP2L (inner mitochondrial membrane peptidase subunit 2)
- IL1RAPL1 (interleukin 1 receptor accessory protein like 1)
- WSB1 (WD repeat and SOCS box containing 1)
- PPP2R2A (protein phosphatase 2 regulatory subunit Balpha)
- KDM3A (lysine demethylase 3A)
- SMURF1 (SMAD specific E3 ubiquitin protein ligase 1)
- GPRC5A (G protein-coupled receptor class C group 5 member A)
- ERO1A (endoplasmic reticulum oxidoreductase 1 alpha)
- ZNF292 (zinc finger protein 292)
- SRPK2 (SRSF protein kinase 2)
- XPO1 (exportin 1)
- DYNC1H1 (dynein cytoplasmic 1 heavy chain 1)
- USP34 (ubiquitin specific peptidase 34)
- GCNT2 (glucosaminyl (N-acetyl) transferase 2 (I blood group))
- ANKRD11 (ankyrin repeat domain 11)
- OGA (O-GlcNAcase)
- KPNA4 (karyopherin subunit alpha 4)
- PHLDB2 (pleckstrin homology like domain family B member 2)
- RIGI (RNA sensor RIG-I)
- NFAT5 (nuclear factor of activated T cells 5)
- TOP2A (DNA topoisomerase II alpha)
- YEATS2 (YEATS domain containing 2)
- TNFRSF10B (TNF receptor superfamily member 10b)
- TRIO (trio Rho guanine nucleotide exchange factor)
- RBM39 (RNA binding motif protein 39)
- AP3B1 (adaptor related protein complex 3 subunit beta 1)
- PIAS2 (protein inhibitor of activated STAT 2)
- PUM2 (pumilio RNA binding family member 2)
- SBF2 (SET binding factor 2)
- GSK3B (glycogen synthase kinase 3 beta)
- FBXO11 (F-box protein 11)
- SPAG9 (sperm associated antigen 9)
- ACTG1 (actin gamma 1)
- TMEM41B (transmembrane protein 41B)
- TOP1 (DNA topoisomerase I)
- BRWD1 (bromodomain and WD repeat domain containing 1)
- WDR26 (WD repeat domain 26)
- JMJD1C (jumonji domain containing 1C)
- AFF4 (ALF transcription elongation factor 4)
- RABGEF1 (RAB guanine nucleotide exchange factor 1)
- GARS1 (glycyl-tRNA synthetase 1)
- ATP13A3 (ATPase 13A3)
- GPAT3 (glycerol-3-phosphate acyltransferase 3)
- PTPN12 (protein tyrosine phosphatase non-receptor type 12)
- AHNAK (AHNAK nucleoprotein)
- MACF1 (microtubule actin crosslinking factor 1)
- TRIP12 (thyroid hormone receptor interactor 12)
- FNIP1 (folliculin interacting protein 1)
- CFDP1 (chromatin remodeling protein CFDP1)
- NCOR1 (nuclear receptor corepressor 1)
- ZNF207 (zinc finger protein 207)
- CEP170 (centrosomal protein 170)
- AP2B1 (adaptor related protein complex 2 subunit beta 1)
- MAP1LC3B (microtubule associated protein 1 light chain 3 beta)
- TAOK1 (TAO kinase 1)
- PAN3 (poly(A) specific ribonuclease subunit PAN3)
- PIK3C2A (phosphatidylinositol-4-phosphate 3-kinase catalytic subunit type 2 alpha)
- PRKDC (protein kinase, DNA-activated, catalytic subunit)
- KHDRBS1 (KH RNA binding domain containing, signal transduction associated 1)
- NAMPT (nicotinamide phosphoribosyltransferase)
- SENP6 (SUMO specific peptidase 6)
- ZFAND3 (zinc finger AN1-type containing 3)
- TANC2 (tetratricopeptide repeat, ankyrin repeat and coiled-coil containing 2)
- YWHAZ (tyrosine 3-monooxygenase/tryptophan 5-monooxygenase activation protein zeta)
- TMEM123 (transmembrane protein 123)
- RBM25 (RNA binding motif protein 25)
- MARCHF6 (membrane associated ring-CH-type finger 6)
- PGK1 (phosphoglycerate kinase 1)
- FMNL2 (formin like 2)
- TAS2R14 (taste 2 receptor member 14)
- WDR45B (WD repeat domain 45B)
- FAF1 (Fas associated factor 1)
- TRA2A (transformer 2 alpha homolog)
- NF1 (neurofibromin 1)

Set: BI-3406_MIA PaCa-2
BI-3406 perturbation in MIA PaCa-2 cell line (Tahoe Therapeutics)
